Gene set: CPC006 HA1E 6H-4-demethoxydaunorubicin hydrochloride (65)-0.08
Species: Homo sapiens
Database: Enrichr library LINCS L1000 Chem Pert
Set type: genes differentially expressed after treatment with a drug or compound
Resource: https://clue.io/

Up-regulated or higher (100):
- RAP1GAP (RAP1 GTPase activating protein)
- NUP214 (nucleoporin 214)
- ANXA11 (annexin A11)
- STXBP1 (syntaxin binding protein 1)
- HLTF (helicase like transcription factor)
- CCR9 (C-C motif chemokine receptor 9)
- CPNE3 (copine 3)
- ELAVL2 (ELAV like RNA binding protein 2)
- NABP1 (nucleic acid binding protein 1)
- IL16 (interleukin 16)
- CARMIL1 (capping protein regulator and myosin 1 linker 1)
- SH3BP5 (SH3 domain binding protein 5)
- DCAF11 (DDB1 and CUL4 associated factor 11)
- POLR1C (RNA polymerase I and III subunit C)
- CDC40 (cell division cycle 40)
- CDK18 (cyclin dependent kinase 18)
- BID (BH3 interacting domain death agonist)
- GTF2H2B (general transcription factor IIH subunit 2B (pseudogene))
- HNRNPH3 (heterogeneous nuclear ribonucleoprotein H3)
- AGO2 (argonaute RISC catalytic component 2)
- ZWINT (ZW10 interacting kinetochore protein)
- IFT122 (intraflagellar transport 122)
- ITFG2 (integrin alpha FG-GAP repeat containing 2)
- ALOX5AP (arachidonate 5-lipoxygenase activating protein)
- ATG9A (autophagy related 9A)
- MEAK7 (MTOR associated protein MEAK7)
- STAT3 (signal transducer and activator of transcription 3)
- CAPZA2 (capping actin protein of muscle Z-line subunit alpha 2)
- ATP5F1D (ATP synthase F1 subunit delta)
- FZD3 (frizzled class receptor 3)
- APOOL (apolipoprotein O like)
- NOP14-AS1 (NOP14 antisense RNA 1)
- DCTD (dCMP deaminase)
- EIF4E (eukaryotic translation initiation factor 4E)
- OPRM1 (opioid receptor mu 1)
- PPP1R7 (protein phosphatase 1 regulatory subunit 7)
- ART1 (ADP-ribosyltransferase 1)
- HLF (HLF transcription factor, PAR bZIP family member)
- CCDC177 (coiled-coil domain containing 177)
- HEBP1 (heme binding protein 1)
- PDGFRA (platelet derived growth factor receptor alpha)
- AP2S1 (adaptor related protein complex 2 subunit sigma 1)
- ASCL1 (achaete-scute family bHLH transcription factor 1)
- GRTP1 (growth hormone regulated TBC protein 1)
- LAMB4 (laminin subunit beta 4)
- AKR1C3 (aldo-keto reductase family 1 member C3)
- DDIT4 (DNA damage inducible transcript 4)
- DDB2 (damage specific DNA binding protein 2)
- MBNL2 (muscleblind like splicing regulator 2)
- GYS1 (glycogen synthase 1)
- ADRA1A (adrenoceptor alpha 1A)
- CASC3 (CASC3 exon junction complex subunit)
- ATF1 (activating transcription factor 1)
- AOC3 (amine oxidase copper containing 3)
- ITGA2B (integrin subunit alpha 2b)
- OR2B2 (olfactory receptor family 2 subfamily B member 2)
- CYP1A2 (cytochrome P450 family 1 subfamily A member 2)
- ACSF2 (acyl-CoA synthetase family member 2)
- ITGBL1 (integrin subunit beta like 1)
- NR1H2 (nuclear receptor subfamily 1 group H member 2)
- AAK1 (AP2 associated kinase 1)
- XBP1 (X-box binding protein 1)
- SEC63 (SEC63 protein translocation regulator)
- P4HTM (prolyl 4-hydroxylase, transmembrane)
- ATXN10 (ataxin 10)
- AZIN1 (antizyme inhibitor 1)
- UBQLN2 (ubiquilin 2)
- ASB4 (ankyrin repeat and SOCS box containing 4)
- CCDC106 (coiled-coil domain containing 106)
- ENC1 (ectodermal-neural cortex 1)
- ASXL2 (ASXL transcriptional regulator 2)
- NOSIP (nitric oxide synthase interacting protein)
- SLC26A1 (solute carrier family 26 member 1)
- APOE (apolipoprotein E)
- ABCA1 (ATP binding cassette subfamily A member 1)
- CREB3L1 (cAMP responsive element binding protein 3 like 1)
- ESR1 (estrogen receptor 1)
- DUSP7 (dual specificity phosphatase 7)
- ITM2B (integral membrane protein 2B)
- KCND3 (potassium voltage-gated channel subfamily D member 3)
- ARL4A (ARF like GTPase 4A)
- ADH5 (alcohol dehydrogenase 5 (class III), chi polypeptide)
- CAMK2G (calcium/calmodulin dependent protein kinase II gamma)
- DGCR6L (DiGeorge syndrome critical region gene 6 like)
- DIPK2B (divergent protein kinase domain 2B)
- AP1M2 (adaptor related protein complex 1 subunit mu 2)
- ARMC1 (armadillo repeat containing 1)
- CD320 (CD320 molecule)
- PTN (pleiotrophin)
- IL6ST (interleukin 6 cytokine family signal transducer)
- PCCB (propionyl-CoA carboxylase subunit beta)
- SYK (spleen associated tyrosine kinase)
- ASMTL (acetylserotonin O-methyltransferase like)
- BMP7 (bone morphogenetic protein 7)
- DHRS7 (dehydrogenase/reductase 7)
- UBE2C (ubiquitin conjugating enzyme E2 C)
- CDH6 (cadherin 6)
- ARID5B (AT-rich interaction domain 5B)
- GNL3L (G protein nucleolar 3 like)
- ITCH (itchy E3 ubiquitin protein ligase)

Down-regulated or lower (120):
ACOT13 ACOX1 ACTB AGXT AICDA ALPK3 AMOT ANKRD27 ANKRD36BP2 AP1S2 AP4S1 APAF1 APPBP2 ARHGAP32 ARHGAP33 ARHGDIB ARHGEF40 ARMC8 ASB1 ASPH ATP2B1 ATP5MJ ATP5PD ATP8A1 BABAM2
BBIP1 BLNK BLOC1S1 BPESC1 BTN3A1 C10orf95 C2CD2 CASP10 CD47 CD6 CD7 CD84 CD86 CDC14A CDC42SE1 CDH18 CDH4 CDKL5 CENPE CHIC2 CHKA CHRNG CIC CLDN9 CLEC7A
CNIH1 CNTLN COL4A6 COL5A1 CREB1 CROCCP3 CSNK1A1 CYSLTR2 DAXX DDR2 DEGS1 DHRS2 DICER1 EGFR EHMT1 EIF4G1 EIF5A ELMO1 ENOPH1 ERBIN ESRRA FCAR FERMT2 FGFR2 FRAT1
FRAT2 FUBP1 GFI1B GM2A GMIP GNAO1 GNG5 GPATCH3 GPR25 GSTA1 GTF2A1 GUCA2B H2AZ2 HBB HESX1 HGF HROB IPO7 KLHL26 LSR MAPKAPK2 MTMR1 MYL9 MYO10 NAV2
NENF NPY NPY4R NRCAM OXCT1 PKLR PPP1R14B PRUNE1 PSME2 PUM2 RECK REEP4 RNPS1 RPN1 STAT5B TBC1D13 TFDP1 TP53BP1 XK ZNF862
